Gene list: Altretamine
Species: Homo sapiens
Database: Enrichr library LINCS L1000 Chem Pert Consensus Sigs
Set type: genes differentially expressed after treatment with a drug or compound
Resource: https://maayanlab.cloud/sigcom-lincs/#/Download

Up-regulated or higher (244):
ABLIM1, ADH1B, ADM, AK4, AKT3, ALCAM, ALDH3A1, AMIGO2, ANGPT1, ANKRD27, ANXA1, ANXA2, ANXA5, ARHGDIB, ARHGEF3, ARPC1B, ASRGL1, ATP6V0E2, ATP6V1D, BEX4, BPHL, CA8, CAPG, CAPNS1, CASP3,
CAV2, CAVIN1, CBFB, CCNA2, CCNB1, CCR2, CCR5, CD2, CD247, CD3D, CD44, CD48, CD52, CD59, CD84, CDH3, CENPU, CFH, CHI3L1, CHI3L2, CHST2, CLDN10, CLEC7A, CNN1, CNN3,
COG7, CORO1C, CRIM1, CRIP1, CRISP3, CRYM, CSRP2, CTSD, CTSW, CXCL11, CXCL9, CYP1B1, CYP24A1, CYP27B1, DAPK1, DNMT3A, DNPH1, DPYD, DPYSL3, EHBP1, EHF, EIF5A, EMP3, ENC1, ENO2,
ERG, EYA2, FABP5, FABP7, FBXW2, FGFR3, FIS1, FLNA, FMO2, FOLR1, FXYD2, FXYD3, FXYD5, FZD6, G3BP1, GABRP, GIMAP4, GIMAP6, GOLT1B, GPI, GPX3, GSTP1, GTPBP8, GZMA, HAT1,
HCLS1, HDGFL3, HNMT, HNRNPL, HOPX, HOXB2, IARS2, ID4, IDH2, IDO1, IFNAR1, IGFBP2, IKBKE, IKZF1, IL2RG, IL7R, IQGAP2, IRF6, ITFG1, ITK, KIF14, KLK3, KRT13, KRT18, KRT5,
KRT7, KYNU, LAMP3, LBH, LCK, LCN2, LDB2, LDLRAD4, LHFPL6, LIMCH1, LPAR6, LPXN, LTF, LUM, LY75, LYN, MAGEA3, MAL, MBP, MCUB, MDFIC, MECOM, MEIS2, METRN, MICAL2,
MMP7, MMP9, MREG, MRPL23, MRPS12, MSMB, MYH10, NACC2, NDNF, NEBL, NETO2, NME4, NOX4, NPY, NR1H2, NUSAP1, OAT, OIP5, PALLD, PAPSS2, PCOLCE2, PDZK1IP1, PEPD, PHLDA1, PIN1,
PIP, PITPNC1, PITX1, PLCL1, PLEKHJ1, PLPP3, PNMA1, PODXL, POLR2I, POLR2L, POU2AF1, PRKCB, PRKD3, PRMT2, PROM1, PSIP1, PSMB8, PSMB9, PYROXD1, QPCT, RAB38, RASGRP1, REXO2, RFTN1, RPL39L,
RRM2, S100A2, S100A7, SCGB2A1, SERPINE2, SFRP1, SLAMF7, SLC38A6, SLC5A6, SLC7A7, SLIRP, SMARCA1, SNAP25, SORBS2, SORD, SPINK2, SPP1, SSBP2, ST6GAL1, TACSTD2, TARP, TCTA, TGM2, TMEM147, TMEM158,
TNFRSF17, TNFSF10, TOR1A, TOR1AIP1, TPD52, TRIB2, TUBB2A, TUBB4B, UBA2, UBR7, UCHL1, VOPP1, WFDC2, WWTR1, ZNF134, ZNF274, ZNF302, ZNF544, ZNF551

Down-regulated or lower (243):
DHRS2, CYP3A5, TTC39A, F8, SLC39A14, BCAS1, SLC38A1, SLC25A14, MAN1A1, RNASET2, DKK1, DDAH1, KDM5D, TRH, CSF3R, OASL, OSBPL10, KLHL41, ABHD6, PDLIM1, OSBPL2, CFD, COL15A1, RTN2, RAB13,
PDGFC, DAXX, CDH17, OLFML2B, RPS4Y1, LGALS4, CIAO3, C2CD2, ADCY9, ACTA1, DDX3Y, AKR1C2, BANK1, CYTL1, CPE, SYNM, IFIT2, IST1, RAB40B, TNNI2, IFIT1, LSM5, IMPA2, SYBU, HSPA4L,
RAB11FIP2, ATP10B, TSC22D3, UGT2B15, RBP1, EMX2, FCGBP, PLPPR1, INHBE, CLCA1, IFI27, EIF1AY, MT1M, ARMCX3, COL6A2, EIF1, OLFML3, GRK2, TMEM176B, MYL1, KLF5, DYNLRB1, TPM3, CKM, SIK1,
SLC75A1, CXCL8, ADIRF, SERPINA1, SPON2, MAMLD1, APOD, ATP2B1, SPINK4, WT1, PRKCA, FPR1, RNF128, ASNS, SLC12A2, HAL, PAN2, CSNK1G3, MEP1A, IRS2, VSIG4, AGTR1, THBS4, EGR3, KHDRBS3,
RELB, PLAAT3, WIPI1, SELENOP, YTHDF1, CLCN4, IL1RN, ADAM28, COL6A1, AOC1, DDIT3, CPNE1, MX1, SLC2A5, TENT5A, FAM13A, DNAJC12, CLTB, FABP1, CSRP3, MARCKS, NFE2L2, SARAF, FGFR2, S100P,
RBPJ, CHIC2, CDKN1A, CD55, HSPB8, TLR2, CA2, ABAT, HMOX1, DNMBP, VEGFA, MAP1LC3B, TPSB2, CHN1, UBE2B, TMEM176A, PLEKHB1, KLF11, DIP2C, F13A1, PTX3, CDK5RAP3, MYO1B, LYVE1, RNASE1,
SLN, CLC, FBLN2, AKR1C3, HSPA6, MCL1, TST, MYL2, DLK1, DDIT4, HSPA8, PLA2G2A, ACKR3, ELANE, PPBP, ASS1, INSR, CRISPLD2, PENK, TMT1A, GSTM3, TNFRSF10B, FCGR2A, TNNC2, TFF3,
FCGRT, EPS8, CEMIP, AZU1, POPDC3, TNNT1, ABCC3, DEFA5, GPER1, TSPAN7, OSER1, IFI44, ACOX1, IFI6, MYLK, HOXD1, MBOAT7, ARHGEF40, LGALS3BP, PCOLCE, JMJD6, COQ8A, ACSL5, PSD3, PPARG,
BLNK, TXNIP, STC2, SPINK1, HSD17B2, LYST, FBXO11, VNN1, ISG15, TOB1, CTH, TFF1, OSR2, PRTN3, RNF167, ENO3, HBB, KBTBD11, ECM1, RAPGEF2, LMNA, DUSP2, GREB1, OXA1L, MYH2,
CNPY3, MT2A, AREG, NPTX2, MYOT, KRT20, SLC26A3, TBC1D9, TNNI1, MUC2, PCK2, MSLN, TPSAB1, TMEM100, PER1, UGT2B17, TWIST1, AKR1C1
